Organism: Homo sapiens
Source: Harmonizome dataset LINCS L1000 CMAP Signatures of Differentially Expressed Genes for Small Molecules
Set type: small molecule perturbation
Association: gene-small molecule associations by differential expression of gene following small molecule perturbation
Measurement: gene expression by L1000 assay

Increased expression (14):
- 1060P11.3
- ANPEP (alanyl aminopeptidase, membrane)
- CPB1 (carboxypeptidase B1)
- GDF15 (growth differentiation factor 15)
- H1-2 (H1.2 linker histone, cluster member)
- IL1R1 (interleukin 1 receptor type 1)
- KLK6 (kallikrein related peptidase 6)
- KRT81 (keratin 81)
- NMI (N-myc and STAT interactor)
- PRAME (PRAME nuclear receptor transcriptional regulator)
- QPCT (glutaminyl-peptide cyclotransferase)
- SERINC5 (serine incorporator 5)
- SLC38A2 (solute carrier family 38 member 2)
- WNT5A (Wnt family member 5A)

Decreased expression (7):
- HOPX (HOP homeobox)
- NFIB (nuclear factor I B)
- KCNJ16 (potassium inwardly rectifying channel subfamily J member 16)
- CSRP2 (cysteine and glycine rich protein 2)
- CCND2 (cyclin D2)
- OLFM1 (olfactomedin 1)
- GPX3 (glutathione peroxidase 3)

Set: BRD-K68558722_-666_MCF7_6.0_h_10.0_um
